Organism: Homo sapiens
Source: Enrichr library LINCS L1000 Chem Pert
Set type: genes differentially expressed after treatment with a drug or compound
Resource: https://clue.io/

Up-regulated or higher (101):
CEP72, ITGB5, ANK1, ALDH1A3, PRDM2, KDM4A, NOX4, TM6SF1, COX7C, CDC14B, MEIS3P1, HBB, PNOC, NPY, YIPF1, ITCH, PPIA, ID3, ID4, PATJ, OGFRL1, PRNP, NBR1, BEX4, NOS2,
KIAA0509, FAM149B1, PDE4DIP, POU3F2, DTX2, ADAMTS8, DOCK6, SNX11, DMWD, HTR3A, NPHS1, CTNNAL1, ATXN2L, BNIP3L, CD80, PRPF18, IL22RA1, PPFIBP2, ZNF646, LPGAT1, HAX1, ALPG, FKBP1A, JUN, MTMR7,
MT1G, AOX1, ENPP1, ATF5, CALU, PTPN21, APOA1, NRP1, CADM4, SRCAP, COCH, ST8SIA3, IMPG1, IFNW1, CTSS, HUNK, NUDT18, KCNK5, RENBP, COX7A2, ARHGAP28, FAM153A, ITGA8, SYNRG, HUS1,
CYP51A1, ALMS1, TCF12, NCR3, LILRB3, TM4SF1, CDX1, PIN1P1, TGM2, KBTBD11, TDRD3, TM9SF1, CD4, IL18RAP, ERBIN, ASAP2, GRM4, HTR5A, MAP4K5, ATP6V0A1, TBPL1, PIGF, PCCB, HNRNPA3, MAP2K2,
TGFBR2

Down-regulated or lower (58):
ADRA1A, AQP1, ARF6, ATG13, ATXN7L1, BBS4, CA14, CAPN1, CCDC144A, CCHCR1, CCND1, CENPC, CEP83, CHI3L1, CHMP6, CHRNG, CLPP, COASY, CRYGC, CTNS, DAXX, DENR, DMAC2L, DSG2, EIF4E2,
EIF4EBP1, EML3, FAM120A, FERMT2, FGA, FGFR2, GATA3, GZMB, HFE, HSPH1, IARS2, ICAM3, ILK, INHBA, INSIG1, LAMA3, METRN, PCM1, PIK3C3, PLS1, RPIA, SESN1, SMNDC1, ST7, STAT5B,
TIPARP, ZMIZ1, ZNF586, ZNF821, ZNF83, ZNF862, ZNF91, ZSCAN2

Gene list: CPC006 NOMO1 6H-BRD-K49371609-0.09
